Organism: Homo sapiens
Source: Enrichr library LINCS L1000 Chem Pert
Set type: genes differentially expressed after treatment with a drug or compound
Resource: https://clue.io/

Up-regulated or higher (84):
OSBPL3 SERINC5 JAG1 DKK3 GMPR NPTX2 CREG1 PALLD LSS MAN1A1 PPP3CA H1-2 TUBB2A ABHD11 KIF2C INSIG1 MUC2 FUCA1 NEFL CXCL2 SCD NNMT PCK1 SPARC CEMIP2
RPS4Y1 FBXO21 MAGEA12 H2AC6 MYH11 DAG1 CDKN1A GNAI2 STXBP1 MT1X DNAJC6 CD99 CCDC92 CXCL3 CLSTN1 TCL1A FADS3 H2BC12 FAM50A SC5D SIDT2 AMDHD2 FZD7 H3C10 MAF
MT1F FBXO2 MYLK DSE CLCA1 FOS LGMN GPNMB EGR1 DUSP1 TLE1 UBE2S SELENOP TPM2 ALDOC H2BC12L DUSP14 SERPINA5 MAGEA6 CIRBP G6PD EPAS1 AMFR PDIA5 HOOK2
CALM1 H2BC5 MAGEA3 PINK1 GRHPR GSN NEDD4L SPINK4 TNNT1

Down-regulated or lower (88):
- AK4 (adenylate kinase 4)
- B3GNT1
- CD200 (CD200 molecule)
- CD34 (CD34 molecule)
- CD52 (CD52 molecule)
- CD58 (CD58 molecule)
- CDK1 (cyclin dependent kinase 1)
- CDK4 (cyclin dependent kinase 4)
- COL3A1 (collagen type III alpha 1 chain)
- COL6A1 (collagen type VI alpha 1 chain)
- COL6A2 (collagen type VI alpha 2 chain)
- CRYZ (crystallin zeta)
- CSTA (cystatin A)
- CXCL14 (C-X-C motif chemokine ligand 14)
- DKK1 (dickkopf Wnt signaling pathway inhibitor 1)
- DNAJC12 (DnaJ heat shock protein family (Hsp40) member C12)
- EEF1AKMT3 (EEF1A lysine methyltransferase 3)
- ELOVL6 (ELOVL fatty acid elongase 6)
- ENOPH1 (enolase-phosphatase 1)
- F12 (coagulation factor XII)
- FABP5 (fatty acid binding protein 5)
- FCGBP (Fc gamma binding protein)
- FJX1 (four-jointed box kinase 1)
- GATM (glycine amidinotransferase)
- GNG11 (G protein subunit gamma 11)
- GUCY1A1 (guanylate cyclase 1 soluble subunit alpha 1)
- GUCY1B1 (guanylate cyclase 1 soluble subunit beta 1)
- HLF (HLF transcription factor, PAR bZIP family member)
- HOPX (HOP homeobox)
- HOXA5 (homeobox A5)
- HPGD (15-hydroxyprostaglandin dehydrogenase)
- IFI44 (interferon induced protein 44)
- IFI44L (interferon induced protein 44 like)
- IGFBP4 (insulin like growth factor binding protein 4)
- IL1RAP (interleukin 1 receptor accessory protein)
- JADE2 (jade family PHD finger 2)
- KRT7 (keratin 7)
- LGALS1 (galectin 1)
- LOXL1 (lysyl oxidase like 1)
- LTF (lactotransferrin)
- LY6E (lymphocyte antigen 6 family member E)
- MANSC1 (MANSC domain containing 1)
- MBP (myelin basic protein)
- MCM6 (minichromosome maintenance complex component 6)
- MCTP1 (multiple C2 and transmembrane domain containing 1)
- MECOM (MDS1 and EVI1 complex locus)
- MEIS1 (Meis homeobox 1)
- MFAP2 (microfibril associated protein 2)
- MMP7 (matrix metallopeptidase 7)
- MPZL2 (myelin protein zero like 2)
- MTHFD1 (methylenetetrahydrofolate dehydrogenase, cyclohydrolase and formyltetrahydrofolate synthetase 1)
- MTHFD2 (methylenetetrahydrofolate dehydrogenase (NADP+ dependent) 2, methenyltetrahydrofolate cyclohydrolase)
- MXRA5 (matrix remodeling associated 5)
- MYC (MYC proto-oncogene, bHLH transcription factor)
- NES (nestin)
- NETO2 (neuropilin and tolloid like 2)
- NIBAN1 (niban apoptosis regulator 1)
- NME1 (NME/NM23 nucleoside diphosphate kinase 1)
- NRIP1 (nuclear receptor interacting protein 1)
- PIP (prolactin induced protein)
- PLTP (phospholipid transfer protein)
- POLE2 (DNA polymerase epsilon 2, accessory subunit)
- PTGS2 (prostaglandin-endoperoxide synthase 2)
- PYCR1 (pyrroline-5-carboxylate reductase 1)
- RASA1 (RAS p21 protein activator 1)
- S100A2 (S100 calcium binding protein A2)
- SLC27A2 (solute carrier family 27 member 2)
- SLC35F2 (solute carrier family 35 member F2)
- SLC5A6 (solute carrier family 5 member 6)
- SLCO4A1 (solute carrier organic anion transporter family member 4A1)
- SNRPE (small nuclear ribonucleoprotein polypeptide E)
- SPINK5 (serine peptidase inhibitor Kazal type 5)
- SPRY1 (sprouty RTK signaling antagonist 1)
- SRPRB (SRP receptor subunit beta)
- TACSTD2 (tumor associated calcium signal transducer 2)
- TCN1 (transcobalamin 1)
- TFPI (tissue factor pathway inhibitor)
- TFPI2 (tissue factor pathway inhibitor 2)
- TM4SF1 (transmembrane 4 L six family member 1)
- TMEM109 (transmembrane protein 109)
- TOMM70 (translocase of outer mitochondrial membrane 70)
- TOP2A (DNA topoisomerase II alpha)
- TSPAN4 (tetraspanin 4)
- TSPAN6 (tetraspanin 6)
- UBE2C (ubiquitin conjugating enzyme E2 C)
- UGT2B28 (UDP glucuronosyltransferase family 2 member B28)
- WEE1 (WEE1 G2 checkpoint kinase)
- XIST (X inactive specific transcript)

Set: LJP006 HT29 24H-BI-2536-0.37
